Organism: Homo sapiens
Source: Enrichr library LINCS L1000 Chem Pert
Set type: genes differentially expressed after treatment with a drug or compound
Resource: https://clue.io/

Up-regulated or higher (60):
- APOE (apolipoprotein E)
- BAG3 (BAG cochaperone 3)
- C3 (complement C3)
- CACYBP (calcyclin binding protein)
- CHORDC1 (cysteine and histidine rich domain containing 1)
- CRELD2 (CRELD disulfide isomerase 2)
- CSTA (cystatin A)
- CTSH (cathepsin H)
- CXCL13 (C-X-C motif chemokine ligand 13)
- DDIT3 (DNA damage inducible transcript 3)
- DDIT4 (DNA damage inducible transcript 4)
- DLK1 (delta like non-canonical Notch ligand 1)
- DNAJA1 (DnaJ heat shock protein family (Hsp40) member A1)
- DNAJB1 (DnaJ heat shock protein family (Hsp40) member B1)
- DNAJB9 (DnaJ heat shock protein family (Hsp40) member B9)
- EAF2 (ELL associated factor 2)
- EFEMP1 (EGF-like fibulin extracellular matrix protein 1)
- FKBP11 (FKBP prolyl isomerase 11)
- FOLR1 (folate receptor alpha)
- GUSBP11 (GUSB pseudogene 11)
- HERPUD1 (homocysteine inducible ER protein with ubiquitin like domain 1)
- HMGCS1 (3-hydroxy-3-methylglutaryl-CoA synthase 1)
- HSP90B1 (heat shock protein 90 beta family member 1)
- HSPA1A (heat shock protein family A (Hsp70) member 1A)
- HSPA5 (heat shock protein family A (Hsp70) member 5)
- HSPA6 (heat shock protein family A (Hsp70) member 6)
- HSPH1 (heat shock protein family H (Hsp110) member 1)
- IGHD (immunoglobulin heavy constant delta)
- IGHM (immunoglobulin heavy constant mu)
- IGKC (immunoglobulin kappa constant)
- IGKV1-5 (immunoglobulin kappa variable 1-5)
- IGKV3-20 (immunoglobulin kappa variable 3-20)
- IGKV4-1 (immunoglobulin kappa variable 4-1)
- IGL (immunoglobulin lambda locus)
- IGLJ3 (immunoglobulin lambda joining 3)
- IGLL3P (immunoglobulin lambda like polypeptide 3, pseudogene)
- IGLV1-40 (immunoglobulin lambda variable 1-40)
- IGLV2-23 (immunoglobulin lambda variable 2-23)
- IGLV3-19 (immunoglobulin lambda variable 3-19)
- JCHAIN (joining chain of multimeric IgA and IgM)
- LPL (lipoprotein lipase)
- MANF (mesencephalic astrocyte derived neurotrophic factor)
- MARCKS (myristoylated alanine rich protein kinase C substrate)
- MX1 (MX dynamin like GTPase 1)
- NEDD9 (neural precursor cell expressed, developmentally down-regulated 9)
- PDIA6 (protein disulfide isomerase family A member 6)
- PEG10 (paternally expressed 10)
- PLEK (pleckstrin)
- POU2AF1 (POU class 2 homeobox associating factor 1)
- RAD9A (RAD9 checkpoint clamp component A)
- RGS1 (regulator of G protein signaling 1)
- SDF2L1 (stromal cell derived factor 2 like 1)
- SEL1L (SEL1L adaptor subunit of SYVN1 ubiquitin ligase)
- SEL1L3 (SEL1L family member 3)
- SERP1 (stress associated endoplasmic reticulum protein 1)
- SERPINH1 (serpin family H member 1)
- TCEAL9 (transcription elongation factor A like 9)
- XBP1 (X-box binding protein 1)
- XIST (X inactive specific transcript)
- YBX3 (Y-box binding protein 3)

Down-regulated or lower (31):
- ARPP19 (cAMP regulated phosphoprotein 19)
- CCND1 (cyclin D1)
- CDC25B (cell division cycle 25B)
- CYBRD1 (cytochrome b reductase 1)
- DKK3 (dickkopf Wnt signaling pathway inhibitor 3)
- DPYSL3 (dihydropyrimidinase like 3)
- DUSP6 (dual specificity phosphatase 6)
- FEZ1 (fasciculation and elongation protein zeta 1)
- FZD7 (frizzled class receptor 7)
- HES1 (hes family bHLH transcription factor 1)
- HK2 (hexokinase 2)
- IER3 (immediate early response 3)
- IGLL1 (immunoglobulin lambda like polypeptide 1)
- IL13RA2 (interleukin 13 receptor subunit alpha 2)
- LCN2 (lipocalin 2)
- NEFL (neurofilament light chain)
- OLFM4 (olfactomedin 4)
- PNMA2 (PNMA family member 2)
- PRSS2 (serine protease 2)
- PSD3 (pleckstrin and Sec7 domain containing 3)
- SERPINA1 (serpin family A member 1)
- SLC1A1 (solute carrier family 1 member 1)
- SNAP25 (synaptosome associated protein 25)
- SOX11 (SRY-box transcription factor 11)
- STC1 (stanniocalcin 1)
- TF (transferrin)
- THBS2 (thrombospondin 2)
- TIPARP (TCDD inducible poly(ADP-ribose) polymerase)
- TMEM158 (transmembrane protein 158)
- TSPAN8 (tetraspanin 8)
- VCAN (versican)

Gene set: LJP005 MDAMB231 3H-geldanamycin-3.33
